Organism: Homo sapiens
Source: Enrichr library RNAseq Automatic GEO Signatures Human
Set type: genes differentially expressed between conditions of a GEO RNA-seq study

Up-regulated or higher (250):
ABCA7, AC009060.2, AC010970.2, AC090498.1, AC108925.1, AC241377.1, ADAM8, ADAMTS6, ADGRF1, AKAP12, AKNAD1, AMY2B, ANGPTL4, ANKRD37, ANTKMT, APC2, ARHGAP10, ARSD, ATG10, ATP6V0E1, ATP9A, B4GALT1, C19orf33, C8orf82, CACFD1,
CARM1, CCNY, CDCP1, CDIPT, CFLAR, CH25H, CHPF, CIB1, CLDN4, CLIP4, CLK3, COL6A1, CORO1B, CRIP1, CSTB, CTD-2192J16.22, CTD-2550O8.5, CTSD, CXXC5, CYP1B1, DAPK3, DBNDD1, DDR1, DEPP1, DIABLO,
DPM3, ECEL1P2, EGLN3, EHD3, ELF3, ENDOV, EPB41L4B, EPN2, ERO1A, FAM13A, FBXO32, FRMD8, FUCA1, FXYD3, GABARAP, GABBR2, GALNT4, GDE1, GLB1, GPR107, GPR37L1, GPRC5A, GRAMD1A, GTF2H2C, GTF2I,
H2AC18, H2AC25, H2AC6, H2BC21, H2BC5, H3C10, H4C11, H4C8, HIC1, HILPDA, HLA-E, HPCAL1, HPS3, IDH3G, IFNGR2, IGFBP3, IRS2, ITCH, ITPKC, JMY, KCNQ3, KDM5B, KIAA0319L, KISS1R, KLHDC2,
KRT10-AS1, KRT19, KRT80, LAMB2, LEMD1, LRRC75A, MAFK, MAGED1, MAGED2, MALL, MAP3K11, MBOAT2, METRNL, MINDY1, MRPL10, MRPS6, MTHFR, MXD1, MXD4, MXI1, MYH14, NAT14, NAV2, NBDY, NBPF12,
NCMAP, NCOR2, NDRG1, NEU1, NOL3, NOP53, NRSN1, NSMF, NTHL1, NUCB1, OCIAD1, OPN3, OXLD1, PAG1, PALM3, PCDHA11, PDLIM4, PEX11B, PEX6, PGPEP1, PIK3CD, PLD4, PLTP, POFUT2, POFUT4,
POLD4, POLG, POLR3D, POR, PPL, PRICKLE1, PSAP, PSEN1, PTAFR, PTK6, PTPRF, PUDP, QSOX1, RAB11FIP4, RAB24, RAB25, RABAC1, RALGPS2, RBAK-RBAKDN, RMP64, RNF223, RNPEPL1, RP11-641D5.1, RP11-84O12.2, RP5-1000K24.2,
RPL22L1, RPL27A, RPL32P29, RPL36A-HNRNPH2, RPL37A, RPL39, RPL6P27, RPLP2, RPS21, RPS28, RPS29, RPS5, RTN2, S100A6, SACK1A, SAMD12, SCART1, SCNN1A, SELENBP1, SEMA4B, SEZ6L2, SLC2A1, SLC2A3, SLC30A1, SLC35A2,
SLC35D2, SLC35E1, SLC39A7, SLC5A3, SLC8A1, SLX9, SMG1P4, SMIM1, SMIM10L2A, SNX21, SPSB3, SURF1, SYNGR2, TBC1D2, TBC1D3L, TBC1D9, TCEA2, TGOLN2, THBS3, TJP3, TMEM134, TMEM45B, TMEM79, TMUB2, TOP1MT,
TPPP3, TRAF4, TSC22D3, TSHZ2, TSPAN1, TSPO, TXNIP, UBC, UBL3, UBXN6, UNC79, URAHP, VAT1, VPS28, WDR24, WDR25, WIZ, YIPF3, ZC3H11D, ZDHHC1, ZDHHC9, ZFYVE19, ZKSCAN1, ZNF276, ZNF773

Down-regulated or lower (250):
TUBA1C, LRRCC1, ZNF695, CDC25A, LMNB2, HNRNPM, SMC4, LSM4, CLSPN, DTYMK, SGO2, KIF2C, HNRNPA3, KIF11, POLE2, DYNC2I2, RPA3, CDK2, SPC24, IQGAP3, CENPF, RMI2, RUMY4, MICOS10, CHAF1A,
TOP2A, STMN1, ASPM, HMGB3, RCCD1, BRI3BP, SACK1D, CCNB2, IFI44, BLM, BUB1B, ZNF3, NDC80, RNASEH2A, SEC61G, AURKB, TMPO, DEPDC1, DSN1, FANCD2, POLA1, ECT2, MCM8, SHCBP1, NASP,
SAPCD2, H4C3, AURKA, CKS1B, CDCA2, AC066615.1, GINS2, DEK, C9orf40, SNRPF, PIMREG, CDK1, NCAPH, BARD1, EXO1, GTSE1, ARL6IP1, CDCA3, FEN1, DUT, FANCG, NSD2, KPNA2, SRSF3, TUBB,
WDHD1, STAG3, UHRF1, ZWILCH, PRR11, NUF2, AC241585.1, CDCA7, CENPU, CENPI, PHF19, UBALD2, HMGN2, CENPM, DHX9, HNRNPH3, MLX, TACC3, CCNA2, RAD51AP1, CIP2A, MCM6, ANLN, KIF18B, MCM3,
SPDL1, NCAPG, MND1, SKA1, RTKN2, CENPW, SRSF2, NOP56, HMGB1, RRM1, LMNB1, EZH2, CEP85, BUB1, UBE2C, CDCA5, PLK1, CDC20, CENPA, MNS1, TPX2, TUBB4B, MIS18A, CCNB1, MKI67,
TK1, CXCL8, CDC45, PARP1, CKAP2L, CENPE, PBK, ACYP1, NCAPG2, BIRC5, POLA2, ATAD2, PLK4, CBX5, SMC1B, RHNO1, SMC2, TRIP13, ANP32E, MZT1, SGO1, KIF4A, CTSV, POLD3, MCM7,
ARHGAP11A, TMEM106C, RFC5, HMGN5, CDC7, RCC2, SKA3, SRSF1, BRCA1, UBE2T, FAM111A, TIMELESS, GINS1, WDR76, PCLAF, TCF19, CDCA4, POLR3K, PTTG1, DHFR, KIF22, CDT1, CIMIP2A, UBE2S, NCAPD2,
SPAG5, HELLS, PSIP1, H1-0, TRIM59, ALYREF, HMMR, HNRNPA2B1, HJURP, CEP152, MAD2L1, RBL1, POLQ, H2AZ1, MCM10, HMGB1P5, ITFG2, HMGB2, MCM4, HSP90AA1, CKLF, DLGAP5, E2F1, PCNA, MCM5,
PRC1, RANBP1, NUSAP1, AC017081.1, MELK, TCOF1, FANCI, CCNF, VRK1, CDC25B, CSE1L, RAD51C, DHRS2, RFC4, MDC1, CPAP, RRM2, H2AX, TYMS, CYCS, EXOSC9, CCDC34, DSCC1, CDKN3, RAD51,
PAQR4, CEP78, RUMY1, SMC1A, SPC25, SKA2, RANGAP1, HNRNPAB, MYBL2, TUBA1B, KIF20A, ZNF850, GINS3, MCM2, RP11-321N4.5, CDCA8, MYO19, KIF14, KIF15, DTL, H2AZ2, AC017081.3, ZWINT, CDC6, POC1A

Set: Krasg12C Produces Driver-Limited Collateral GSE130616 1
Study: GSE130616
